# BOLL

Organism: Homo sapiens
Source: Harmonizome dataset LINCS L1000 CMAP CRISPR Knockout Consensus Signatures
Set type: gene perturbation
Association: gene-gene associations by differential expression of gene A following perturbation of gene B
Measurement: gene expression by L1000 assay

boule-like RNA-binding protein. This gene belongs to the DAZ gene family required for germ cell development. It encodes an RNA-binding protein which is more similar to Drosophila Boule than to human proteins encoded by genes DAZ (deleted in azoospermia) or DAZL (deleted in azoospermia-like). Loss of this gene function results in the absence of sperm in semen (azoospermia). Histological studies demonstrated that the primary defect is at the meiotic G2/M transition. Two alternatively spliced transcript variants encoding distinct isoforms have been found for this gene. [provided by RefSeq, Jul 2008] (NCBI Entrez Gene Database, 66037)

Increased expression (250):
PRDX2, FGFR3, FIS1, PTGS2, ZBTB18, OLFM1, TNC, ENPP2, CST3, RPS4Y1, AQP1, RPA3, CASP2, ANPEP, XPO7, CDCA4, DCXR, SELENOP, SPARC, GNAS, AKR7A2, HADHA, TBL1XR1, CHN1, SLC37A4,
HK1, NRGN, EIF1AY, PPA2, PLAT, TMSB15A, ID4, DUT, SCGB1A1, THYN1, CCNA2, LEPR, CETN2, GSTO1, APLP2, CXCL12, CCNF, GRIA2, KDM5D, PRIM1, ECI2, NIPSNAP2, RBM3, HAT1, ALPL,
CPVL, CBX3, TXNIP, RBBP4, TAF9B, NCAPD3, SUCLG2, BIRC5, LBR, CCL19, LANCL1, RCN2, MXRA7, COQ8A, SERPINF1, IGFBP2, PSMA2, COPS4, SRC, FHL1, ZNF652, ABCC4, MAD2L1, DYNLT1, NUSAP1,
RBX1, SLC2A4RG, SPON1, SLC15A2, LSM2, NME4, TMEM14B, MLF1, AKR1C3, CTSK, RDX, GET1, CPOX, TAL1, FBXO5, MANSC1, CLU, COX7B, ANKS1B, CHKB, SPRED2, SFTPA2, MECOM, SFRP1, TRMT5,
SELL, CCNE2, SLC22A4, RPS5, HERPUD1, BNIP3, PEX2, SFTPC, SCD, LIG1, PPP2R5C, LSM5, GPR171, CADPS2, SELENOW, PCLO, ASF1B, PFDN5, SNRPD2, PDGFC, LOXL1, ALDH6A1, GLUD2, SDC2, AKAP7,
GRB7, TFPI, FXYD1, PRKD3, HPF1, SORD, DLGAP5, CHN2, ATF1, NUCKS1, AK4, CLIC2, SLC6A8, RBL2, COPS7A, PTGIS, CCR7, PID1, DEK, GATA2, SUMO3, C4BPA, ALDOC, PRKAR2B, DMBT1,
SRP9, MCM6, GINS2, POLE2, SEC23A, CEP15, ADIRF, TTK, BNIP3L, SNRPG, UBE2E3, B3GNT1, KIF20A, TCFL5, GUK1, RMI1, PDP1, TMEM38B, ADCY3, MSH2, TUBB2A, MAOA, HMBS, SUB1, RNASEH2A,
PPP3CB, OGFOD3, CDC42EP3, GGH, FXYD6, TPGS2, ATAD2, IL17RB, BASP1, LGALS1, NUDT21, ID1, ELK3, ENO1, ILK, CD200, ANP32E, UBL4A, NAAA, ZNF124, DNASE1L3, GNG10, FKBP14, ACTL6A, USP1,
PDE2A, B3GALNT1, ITGB3BP, ACE2, ACKR1, CBR3, RPS6KA5, SEMA3C, DAXX, SUZ12, DPY19L4, OIP5, NFE2L2, STT3A, RAD51AP1, PRMT2, CEP57, RACGAP1, PIN1, RANBP1, CSE1L, GINS1, EIF2AK2, DHCR7, ITGAE,
CNOT8, EIF3I, SEPHS1, FUCA1, EPHB2, CYP2B6, THAP12, ADI1, RAD54B, ARL3, ALCAM, TXNDC9, SCAMP1, KRCC1, ACTB, GLUD1, CYBRD1, CDKAL1, S100A2, ZW10, NSL1, MAT2B, FSTL1, EFHC2, ADAT1

Decreased expression (248):
HSPA1A, CHAC1, LCN2, SERPINB2, MMP1, KLK10, CDKN1A, KLK11, S100P, CRYAB, PLK2, CXCL8, GPRC5A, CCN2, PPP1R15A, ATF3, WASHC4, CLTB, ABLIM1, CXCL1, IFI27, RELB, SLC38A1, XIC, HMOX1,
GCNT3, HSPA6, PEG10, SLPI, ADM, CA12, DHRS2, EGR1, OLFML2A, CLEC2B, NRCAM, PDZK1IP1, S100A8, GADD45A, NID2, CASP7, KRT14, CD55, H2BC5, SPRR2B, YBX3, CST1, ECM1, GATA6, FNDC3B,
KRT16, AKR1B10, PLAAT3, HS2ST1, INAVA, TIPARP, CRCT1, NEAT1, VLDLR, FN1, BMP2, RND3, CXCL5, KLF6, INPP4B, PARP12, PI3, SPINK1, HSPB8, RHCG, DDIT3, RABGGTB, UPP1, RFTN1, HSPA2,
SERPINB1, TSPAN8, SHB, RHOB, TGFA, EPHA2, AMOTL2, HBEGF, PLEKHM1, TGM1, ANXA3, BMP4, SLC7A7, IL32, GULP1, SIK1, ZNF91, RRAGC, JAG1, MCM2, AOPEP, MBNL2, S100A11, POU2AF1, IPO13,
VNN1, ALAS1, TCTA, KLK13, MVP, SQSTM1, SERPINB5, CD37, BCL3, GALC, TNFRSF21, ADGRG2, RTCA, MICAL1, PTK2B, CCL20, CTSD, INHBA, HSPB1, ASNS, IFRD1, FHL2, CTSA, ZNF706, BTG1,
ISG20, AKAP9, KLK6, NUDT9, JUNB, PMAIP1, CITED2, TYMP, SPRR3, CSRP2, PLBD1, MX1, STC2, KLK5, TACC2, ARHGEF2, PXDN, SAMD9, TUFT1, MT1X, PRSS23, IGLL1, DNAJB2, CD19, DDX3X,
IER5, SLC31A2, SLC35D1, CNTN1, STK38, CLIP2, SPATA20, ANKRD11, RIGI, MAPK8IP3, ANGPTL4, H2AC6, USP3, LYPD1, HERC6, CRNN, TM4SF1, ZFP36, SULT1C2, MYO6, HOMER3, HGD, COL5A2, ZC3H12A, S100A12,
CXCL3, KYNU, RRAGD, SGK1, MZB1, HSPH1, SEMA3B, IL1B, KANK1, LIPG, PVR, MYRF, PRSS3, LAMB3, TMEM176B, TAX1BP3, CTSL, GOLGA8H, DYNC1LI2, FMOD, CALB1, KCNK12, IRS1, FGFR1, KDM6A,
DNAJB1, AEBP1, DSG3, POSTN, COL9A3, MUC5B, SPRR1A, SERPINB4, PKD1P1, ITSN2, TCN1, EIF6, LAMC2, ARHGDIB, HK2, COL9A2, SUPV3L1, OAS1, MAPKBP1, SLC2A3, JUP, GALNT1, CLDN1, BTG2, S100A9,
RCBTB2, NEU1, BIK, CYP24A1, SLC2A6, TAGLN, TNFSF9, ALDH1A1, TPD52L1, ALOX5AP, ARL14, TFF2, PELI1, SLC7A5, RNF44, FGFBP1, CCDC68, KLF2, KLK1, IGF2R, NOTCH1, SMAD3, PIEZO1

Link: https://ncbi.nlm.nih.gov/gene/66037
